Organism: Homo sapiens
Source: Enrichr library RNAseq Automatic GEO Signatures Human
Set type: genes differentially expressed between conditions of a GEO RNA-seq study

Up-regulated or higher (250):
COMMD3-BMI1, RPS18, HPS1, GLA, SSR3, SELENOK, SLC1A3, RPL29, RPL10, FBXO10, SLC38A9, ENOPH1, VAC14, ST3GAL1, DHCR24, NCAPH2, RPS3A, TBC1D2, MZT1, RP11-603J24.9, SLC25A33, RP11-408P14.1, IRAK1, HS3ST2, PLEKHG4,
CENPM, COMMD4, RPL31, MID1IP1, BRI3, TOM1, JUN, NAGK, ATG7, HCST, SSX2IP, MDH1, MS4A7, MS4A3, SORD2P, NEU3, SLC52A2, GALE, TFRC, RPS5, CTSS, CAB39L, SLC38A12, GJB2, ATP6V0D1,
INSIG1, SNX10, LYSET, CYC1, SLC11A2, ATP6V0B, PYURF, NDUFB6, MSMO1, PPP2R1A, RBX1, HES6, ATP6AP1, PSAP, GNPDA1, LAMP2, NAT9, HEXB, SOAT1, CYCS, NPAS1, PCID2, CREG1, NABP1, COMMD1,
CD84, MS4A4A, ADH5, ATP13A3, GPD2, PTGER4, RPL22, CTSB, ATP6V1A, ITPR1, RPS21, LRRC75A, ATP6V1H, P2RX7, PSAT1, FLCN, HSPE1P3, CD68, COMMD8, ADAM9, RPS14, FADS2, PTPN22, CAPG, HPS4,
AMDHD2, SPG21, GLUL, MARCO, CREB3L2, GGA2, NDUFA9, CLECL1, E2F6, TENT5A, RPL24P2, SORCS2, HMGN2, PLAU, RPL3, ZNF703, SLC17A5, BIRC7, COL14A1, COXFA4, SCD, OSTM1, VDAC2, ATP5F1A, TNFRSF14,
COX7C, RP11-345J4.5, GSTO1, ESRRA, LLNLF-173C4.1, CTSD, HACL2, PRCP, RRAGC, TIMM17A, NDUFS3, HMGCR, TFEC, NPC1, HS1BP3, LDLR, ASAH1, PSMA2, NDUFB2, VLDLR, RAB32, WDR77, B3GNT5, TMEM38B, PDRG1,
RAB1A, ODC1, BOP1, CTD-2545G14.7, VARS2, SNRPB, NAGLU, SNX17, TSPAN10, FAM107B, NKG7, SLC31A1, MROH1, ATP2B2, LGALS1, EMG1, MFSD1, CD82, PLIN2, SLC2A5, CHCHD2, LAMP5, ALDH3B1, SLC25A13, RP11-458D21.5,
EIF1, SPCS2, TMED9, JTB, VAT1, FDFT1, STRIP2, RNH1, RNF145, AP1S2, CD63, DENND2D, GNS, PDYN, HMOX1, SIGLEC1, NDUFAB1, NR2C2AP, PEPD, NDUFAF4, CIAPIN1, NEU1, CKS2, RPL34, LAMTOR4,
PRTG, ITGB2, PCLAF, GPNMB, SNRPE, ACSL1, RPS19, RRN3P1, ATP1B3, TMEM50B, TIAM1, DNASE2, SDF2L1, DGKI, AKR1A1, RAPGEF6, STARD4, NCF2, RPL9P8, ZFYVE26, RPSA, SEC61G, CDK4, SLC75A1, SNX8,
SIGLEC17P, NREP, EEF1A1, VBP1, RRAGD, PLEKHF2, GM2A, UAP1L1, RENBP, PHGDH, IFI30, CERT1, FARP1, LYL1, ATP5F1B, CCN3, KCTD7, H2AZ1, MICOS10, RPLP0, SLC37A2, PSMB8, PLEKHB2, UBASH3B, OLFML2B

Down-regulated or lower (250):
ABCA2, AC018755.18, AC243587.1, ACTB, AHRR, AHSA1, AKNA, AKT1S1, ALOX5AP, ANKRD33B, ANP32A, ANPEP, ANTXR2, AP000275.65, ARHGAP25, ARHGAP26, ARHGDIB, ATG13, ATP8B4, BASP1, BEX1, BMF, BRD3, C9orf78, CAPNS1,
CAT, CCL2, CCM2, CCPG1, CD44, CD93, CD99, CDA, CDC42EP3, CEACAM6, CERCAM, CHMP1B, CIRSR, CITED2, CKS1BP3, CLDND1, CNN2, COQ8A, CPNE2, CSGALNACT2, CYB5R3, CYBB, CYP2S1, DLX1, DLX2,
DNM1L, DPH1, DYNLRB1, E2F8, EAPP, EBF3, EIF2AK1, EIF4E3, ENG, EPB41L3, ETS1, F2RL3, FABP5P7, FAM32A, FAM3C2P, FCAR, FCER2, FIP1L1, FLI1, FNBP1, FOXP4, FUCA1, FUT7, FXYD5, GPR183,
GPR68, GPR84, GTF2H2C, GTF2IP1, HCLS1, HDGF, HIP1, HMGB2, HMGN2P5, HNRNPUL1, HOXA9, HS6ST1, HSP90AB2P, IFITM2, IFT57, IGFBP4, IK, IKZF1, IL2RG, INPP5D, IRS2, ITGAL, ITM2C, JARID2, KIAA0930,
KIF5C, KLF13, KLF6, KREMEN1, LAT2, LIMD2, LPXN, LSP1, LYZ, MAF1, MAP4K4, MAX, MERTK, METTL9, MIS18BP1, MMP2, MMP25, MOB3A, MRC2, MSN, MTRNR2L6, MTRNR2L8, MTURN, MX2, MXD4,
MYC, MYO18A, MYO1G, MYOF, MYRF, NCF1, NCF1B, NCF1C, NDRG1, NDUFC2-KCTD14, NEDD4L, NFE2, NFE2L2, NFIX, NLRC3, NOTCH1, NUB1, NUCB1, NUMBL, NUSAP1, OAF, OTUD5, PAIP2, PBXIP1, PCBP3,
PDCD4, PIK3CB, PIK3CG, PIK3R5, PINK1, PITPNC1, PRKAR2B, PRPF3, PRTN3, PSIP1, PSMC1P1, PSME3IP1, PTGR3, PTMA, PTMS, PTPRE, PYGL, RAB11B, RAB1B, RAB31, RAB8A, RALGAPA2, RAMACL, RARA, RB1CC1,
RBM38, RFLNB, ROGDI, RP11-229P13.27, RP11-449H3.3, RP11-466H18.1, RP11-641D5.1, RP11-665C16.9, RPS10-NUDT3, RRM2, RSRC2, RSU1, RUMY3, RUNX1, SDHA, SEMA3G, SEMA6B, SERINC3, SERPINB1, SERPINB2, SFMBT2, SH3BGRL3, SH3KBP1, SH3PXD2A, SLC12A6,
SLC26A9, SLC44A2, SLU7, SMC4, SNRPEP4, SORBS3, SOS2, SQOR, SSBP3, ST8SIA4, STAU1, STK10, STOX2, SUPT4H1, SV2B, TAOK3, TENT5C, TESC, TGFB1, TGM5, TLE5, TMEM123, TMEM50A, TNFRSF6B, TP53INP2,
TPM4, TSHZ1, TSPYL2, UACA, UBALD1, UBALD2, UBE2SP1, UBE2V1, UPF2, WDR48, WDTC1, WIPI2, XAGE1A, XYLT1, YBX1, YWHAZ, ZC3H13, ZMAT2, ZMIZ1, ZNF217, ZNF385A, ZNF395, ZNG1C, ZRSR2, ZYX

Gene list: Genome-Wide Gsk3Β Selective Brd3731 GSE109986 1
Study: GSE109986
